Organism: Mus musculus
Source: Enrichr library RNAseq Automatic GEO Signatures Mouse
Set type: genes differentially expressed between conditions of a GEO RNA-seq study

Up-regulated or higher (249):
1700008O03Rik, 2510009E07Rik, A130006I12Rik, AA414768, Aadat, Aatk, Abcd4, Ackr4, Actr3-ps, Adamts18, Ahcyl, Ahnak, Ajuba, Akap12, Alyref2, Amotl2, Arhgap44, Asah1, Bnc1, Atp4a, Axl, B3galt4, B3gnt3, Bcl9l, Bfsp2,
Bmerb1, Bmp4, Brd8dc, Cacna1i, Cadm3, Caskin2, Casr, Ccdc80, Ccn4, Cdh3, Cdk5rap1, Cdkn1c, Cdx2, Cep170b, Chpf, Chst11, Clasrp, Cntfr, Cobll1, Col12a1, Col15a1, Col18a1, Col1a1, Col2a1, Col5a1,
Col8a2, Crhr1, Cuedc1, Cx3cl1, Cyb5r2, Cyp2d22, D130007C19Rik, D8Ertd738e, Dchs2, Dctd, Dlx2, Dnai7, Dsp, Dst, Dusp4, E030037K01Rik, Egr1, Eif2s3y, Epb41l4a, Epha1, Eps8l1, Etl4, F8, Fam169b, Fam177a,
Fam217b, Fam219a, Fat2, Fbxl14, Fhod1, Flnc, Fos, Foxp4, Fpgs, Frem2, FUT10, Fyb1, Galnt2, Gcdh, Gcnt3, Gdpd2, Gm10132, Gm10647, Gm10780, Gm11847, Gm12345, Gm12481, Gm13394, Gm14401, Gm14444,
Gm15427, Gm15428, Gm16477, Gm20532, Gm20691, Gm28047, Gm3636, Gm37988, Gm38317, GM42742, Gm4366, Gm5540, Gm6039, Gm6180, Gm7293, Gm7334, Gm7335, Gm7418, Gm7816, Gm7860, Gm9913, Got2-ps1, Gpc1, Grm8, Gstp2,
H2ac7, Hapln3, Hgsnat, Hmgb2, Hoxa6, Hs3st1, Hs6st1, Hspa1b, Hspg2, Hunk, Id2, Iffo2, Ift27, Igf2r, Igsf9, Ina, Irf2bp2, Irs1, Irx4, Isl1, Itk, Izumo1, Jph2, Jun, Junb,
Kcnma1, Lama1, Lama5, Lamb1, Lamc1, Lats2, Limch1, Loxl1, Ly6g6f, Mab21l2, Man1a, Map1a, Meis3, Mfhas1, Mgat2, Mpped2, Msx1, mt-Atp6, Mtus1, Myh10, Myh9, Mylk, Nanos1, Nav2, Ndn,
Niban2, Ntrk2, Obsl1, Oit3, Id3, P2ry4, Pald1, Pard6b, Phlda1, Pid1, Pkmyt1, Polr2f, Ppip5k1, Ppp2r2b, Prag1, Rab11fip4, Rbpms2, Rnf225, RP23-325D10.3, Rpl3, Rpl6l, Rps6ka4, Samd4, Saraf, Sdcbp2,
Sdk2, Sec61g-ps2, Sema5b, Serpine3, Sh3rf1, Sh3tc1, Sipa1l2, Ski, Slamf1, Slc18a1, Slc22a23, Slc24a3, Slc7a2, Snai1, Snai2, Snx32, Soat2, Sostdc1, Sowahb, Sox4, Stag3, Stum, Stx11, Sulf1, Syde1,
Syndig1, Synpo2l, Tenm4, Tg, Thbs4, Thsd4, Tle3, Tle4, Tmem214, Tmem254, TMEM28, Tmem68, Tns2, Trappc13, Trim36, Urah, Use1, Vipr1, Vwa2, Vwa5b2, Wnk2, Wnt9a, Zbtb21, Zdhhc19

Down-regulated or lower (250):
1700007E05Rik, 1700064H15Rik, 2610005L07Rik, 3110053B16Rik, Abcb10, Abcb9, Ache, Acp5, Acsm2, Acss1, Acyp2, Adap1, Add2, Adra2b, AI429214, AI987944, Alas2, Ank1, Ankef1, Aqp1, Aqp3, Atp6-ps, Atp8a1, Bbs12, Bdh2,
Bmf, Brms1l, Btbd16, Ccdc92b, Ccng2, Ccr5, Cd209c, Cd247, Cdh20, Cenpk, Cercam, Cfap53, Cfap74, Chrd, Cldn10, Cldn13, Clec11a, Cntf, Cpne7, Crym, Ctrc, Dgke, Diras2, Dmd, Duxf5,
Dynlt1f, Eapp, Efcab7, Epb42, Eri1, Ermap, Erv3, Esr2, F10, Fbxo15, Ferry3, Fgd6, Fktn, Fmo1, Frg1, Gabrb1, Gata1, Gls, Gm10273, GM11518, Gm14048, Gm14227, Gm15481, Gm15645, Gm16353,
Gm17709, Gm17952, Gm18180, Gm18609, Gm2011, Gm20474, Gm20517, Gm20662, Gm21092, Gm21769, Gm21985, Gm2223, Gm266, GM28048, Gm2810, Gm28438, Gm28906, Gm3373, Gm3488, Gm4149, Gm42857, Gm5141, Gm5292, Gm5446, Gm5518,
Gm5845, Gm5853, Gm5977, Gm6123, Gm6166, Gm6430, Gm6645, Gm6710, Gm7332, Gm7785, Gm7809, Gm7993, Gm8420, Gm8451, Gm9726, GM9864, Gm9958, Gmpr, Grtp1, Gsdma2, Gtf2h2, Gypa, H3f5, Haus8, Hba-a1,
Hba-a2, Hba-x, Hbb-bh1, Hbb-y, Hcfc2, Ppox, Hemgn, Hesx1, Hhip, Hoxd10, Hoxd11, Hoxd4, Ifi204, Ifi35, Il1rl1, Inhca, Kcnn4, Lgals2, Lgals8, Sap25, Lrtm1, Marchf3, Marchf7, Mgst3, Mrap,
Mterf1a, Mx1, Myh7b, Myzap, Narf, Nat8f1, Ndufa12-ps, Nek3, Nit1, Nln, Nlrp5-ps, Nsf, Oaz3, Onecut3, Orc4, P2rx4, Pcdhb21, Pcdhb3, Pde6g, Pdik1l, Pfn4, Pgk1-rs7, Pkhd1l1, Pklr, Plin5,
Pnpo, Ppwd1, Primpol, Prl8a2, Prss30, Psg23, Purg, Rab26, Rasgrf2, Rassf5, Rbbp8nl, Rbfox3, Reln, Rffl, Rhag, Rhd, RP23-281F13.1, Rpl15-ps2, Rpl27-ps1, Rpl3-ps1, Rps10-ps2, Rps15a-ps5, Rpsa-ps9, Serinc3, Sgms2,
Sgtb, Slc17a8, Slc25a37, Slc30a10, Slc38a5, Slc39a8, Slc4a1, Slc67a2, Slc7a3, Slco1a6, Sned1, Spa17, Spata2l, Spcs3, Srp9, Sycp1, Syn2, Syp, Tdp2, Tfr2, Tfrc, Thrsp, Thy1, Tlcd4, Tmem254,
Tmprss11d, Trib3, Trim10, Trim80, Tspan32, Tspan33, Tuba4a, Ubash3a, Ube2e2, Ube2l6, Unc13c, Uprt, Urod, Xrra1, Zc3hav1, Zdhhc18, Zfp273, Zfp345, Zfp606, Zfp708, Zfp791, Zfp813-ps, Zfp960, Zfp972, Zfp991

Gene list: Topology Timing Hoxd Locus GSE154188 1
Study: GSE154188
